# CRCGN015_MCF10A_48H:I11

Organism: Homo sapiens
Source: Harmonizome dataset Carcinogenome Chemical Perturbation Carcinogenicity Signatures
Set type: small molecule perturbation
Association: gene-small molecule perturbation associations by differential expression of gene following small molecule perturbation
Measurement: gene expression by L1000 assay

aroclor 1260 31.94 um perturbation at 48 h in MCF10A (Carcinogenome)

Increased expression (15):
MAP7 KIFBP EVL TIAM1 TRIP6 PCM1 ABCF3 HAVCR1 SLC26A2 TFG MRPL42 TTK PDIA5 ZWILCH CRTAP

Decreased expression (34):
PLK2 MSMO1 ENOPH1 MT2A MAFF ERC2 LOC124907782 KRT14 SLC6A14 ANXA9 TDRD12 CSRP2 BCL2L2 NBEAL2 KRT23 CD74 PRODH2 GNAZ EPS8L1 CRABP2 FGA MT-ND5 PEG10 POLH GH1
PBX3 ARG2 INHBB CLCNKB SPTBN2 VPS33A LIN7B ANGPTL8 CCDC106
